# RPS6KA1 knockdown 96h HCC515

Organism: Homo sapiens
Source: Enrichr library L1000 Kinase and GPCR Perturbations
Set type: genes differentially expressed after knockdown, knockout, mutation or overexpression of the named gene
Resource: https://clue.io/

Up-regulated or higher (300):
SAMD14, APOB, NEUROD2, GTPBP10, TGFBRAP1, ZNF471, OR3A2, IL17A, UBXN8, SYT12, HIKESHI, FDPS, PRPF3, SNRNP35, DCAF4, OR12D3, MRPS10, SIRT4, KIF14, KIF25-AS1, BCL2, GFM1, RPL3, KHDRBS1, L2HGDH,
ZNF3, DNAJB2, LOC440792, ADAMTS9, NR2C2, DDO, GRIN2C, MYH4, LOC100134713, MEAF6, RPL13A, LARP7, RPSA, ADAM10, TCF4, DLC1, ARHGEF38, TXNRD1, HRH4, HOXA5, RNF17, TMEM94, RPS24, STX2, TSPAN9,
ATP2B3, HDGF, MEX3D, EEF1A1, FBXL15, LY6G6E, RPL5, ITPR2, DDHD2, VEZT, ASMT, PRCC, QTRT1, LOC400084, ZCCHC14, MYCNOS, SMIM2, ZNF234, ZNF343, LRPPRC, VWA7, RHBG, TUBB7P, RAB9BP1, PDGFB,
STAM2, CRACDL, SMC1A, C5AR2, ZC3H7B, CDC40, RPS20, LOC644450, SNX29P2, GUCY1A2, TPT1, EAPP, ELK4, PHF20, EXTL3, DOCK9, SLC16A8, CDK10, RPL10, LRRC3, AVPR2, RPL39, MYO7B, RPS23, POT1,
FAXDC2, HRH2, OPRD1, SLC1A7, FLRT1, PPP2R5C, HAAO, CFAP410, POLR2J4, TSC22D3, PARM1, CDK5R1, ZNF576, MRPS18C, RPRM, ALX3, E2F2, DUX4L8, CHAC1, SUPT7L, PPP2R5D, TULP1, EMX1, OGA, C11ORF48,
WNT3, CTTN, NCOR2, MRPL33, SLC13A1, IFT54, HNRNPUL1, NPHS2, NUP62, HNF4A, ETV3, TTLL5, ERG28, TAS2R4, MVD, SMIM8, OCLM, MAGEB3, MC3R, HMGCR, PLA2R1, GPLD1, MTNAP1, SLC25A22, RPS6KA4,
PATZ1, FRY, NPY4R, PTTG2, ZIC1, C1orf35, CCNA1, ROGDI, PDX1, RPL41, RPL7, RXRA, TRMT2B, MORF4L1, TNXB, FGF22, FSCN2, KSR1, GPR27, RPS15A, PCDH11X, CCDC40, SYP, TTC23, SNX3,
RPS10, WDR59, NDE1, VPS45, PKDREJ, TBX1, GRM8, FGF8, PIK3R3, IL25, CDK13, EXOG, CAD, SLC7A5, F10, NF1, KRT35, CACNA1F, CSNK1G1, ALDH3B2, SYT5, HABP4, ONECUT1, OXCT2, DYM,
MAFB, RPS14, RBP3, ZNF764, VPS13C, ADRB2, PROZ, RGS3, CHRNA6, PSPN, SLC24A1, RREB1, DGCR6L, ST3GAL5, RPL13, ZNF221, AXIN1, CRISP1, OVOL2, RPL32, HUNK, CNTLN, KAT6B, TAP2, MSX1,
POLR2B, SLC34A2, RECQL5, PCSK1N, CCT6A, GABRD, IFNA16, PROC, SIRT5, HSPB1, RPL6, XYLB, OSGIN1, PMCH, KCNA5, TNPO2, RPS17, RALGAPA1, RPLP0, OR3A1, MYCT1, TRGV5, PNN, GALR1, CARD14,
PABPN1, ZNF318, GZMB, MAPKAPK5, ERC1, NPHP1, RPS18, WRNIP1, LMTK1, ADRA2C, DCAF7, MGAT3, RPLP1, PPARA, RPS27, CAMKK2, SLC52A1, CNOT4, LZTS1, PPIA, UBQLN2, AMH, AGAP2, SLC15A1, RPS15,
KRT19P2, ATXN7L1, DCAF17, ZNF839, LGI2, LCOR, AGBL3, RNF40, ANKMY1, TSHZ2, TUBGCP3, MFAP1, MSX2, CACNA1G, WDR45B, RPL23A, HOXD9, SAMD4A, PPARD, BORCS6, FARS2, MTAP, RPL19, GATA1, PCDHA2

Down-regulated or lower (300):
SGCB, NMT1, TRIM62, PLXNB3, ZDHHC13, CLN6, LPAL2, ZNF408, TTI2, TMEM238L, HDDC2, MUL1, ACBD3, ACP2, RGR, KRT37, POP1, MAPK8IP3, FAIM2, OTUD7B, SYDE1, BIRC5, PASK, OBSL1, ACOT11,
NDUFA2, FBXW11, GPR32, NSUN7, DNAAF8, LAMA1, ELOA2, H2AC25, KCNJ10, IL36A, ARK2N, CSTF1, CC2D1A, HS6ST1, SCNN1D, MLLT10, RND3, BCO1, CFAP74, HNRNPK, NRG1, VN1R1, IGHA1, DNM2, UCP3,
SH3TC2, HTR4, TMC7, PPFIBP2, HSD17B10, MDH2, E2F1, MRPL20, RIC3, KRT84, ATP5F1C, CYBRD1, AANAT, LENEP, CDR2, ZC4H2, WNT1, NAA80, PDIA4, PIK3C2G, BRF2, ZNF292, ASB6, CAPN11, GFRA3,
SSNA1, C1orf159, ERCC6L, KCNH1, BAZ2B, ABHD6, PCCA, AAK1, COG7, CTDP1, FER1L4, EFR3B, AUNIP, TOP2B, DSCAM, ABHD8, LMAN2, MIF, GEMIN8, GPR137, TNNI3K, PNMA2, FAM204A, TCP10L3, CDC6,
AKIRIN2-AS1, CDX1, RBMY2FP, TFEB, SRY, PEX7, NDUFV1, PSMB2, MTHFR, WDR55, AKAP4, AMPD1, KIR3DX1, KDM1A, CDC20, DPYSL4, KIFC1, COX10, PLEKHG6, PELP1, GGCX, RPL3L, AMELY, TSSK2, CCND1,
PIGC, RFPL2, BUB1, CCDC70, ODF1, ITGAE, ZP2, ADGRG3, HYDIN, TRAIP, HS3ST3B1, GMEB2, TRAK2, ADAMTS8, NUP88, SETMAR, ADARB2, FOXL1, FSCN3, SLC5A5, UTP11, RPA4, HCRT, URB1, UBXN4,
NR2F6, NPBWR2, JMJD6, NRF1, PRDM5, SPACA1, SLC5A7, CACTIN, PHACTR4, FEN1, FANCC, EPB41L5, HARS1, NUBP2, SEPHS1, WTAP, CDKL5, PCIF1, EPB41L1, MTMR8, RBFA, GHSR, CBX8, HGH1, TK2,
CACNB1, MECR, PRKCD, PTPN22, HOXB8, STMN1, UTP25, ABCC3, GTF2A2, LIM2, MYBBP1A, TEX10, FKBP1B, MAP2K1, POPDC2, GCC1, TSPY1, TYMS, CEMIP2, CCDC57, STAG1, CDCA8, NUP160, CDK20, SMG6,
SRC, CFL1, LRRC75B, LMO1, SLC25A31, ST8SIA3, KLHDC2, NIPAL3, ADAM18, SLC66A1, ZIC4, P2RX2, SAGE1, RDH8, ASF1B, KLHL25, PTPA, RERE, SGK2, YPEL1, TTF1, CLK3, TIMELESS, MTA2, FSTL4,
ESRRA, FHL2, SIGLEC7, TAB2, CATSPERG, ABTB2, NT5M, MADD, GLP2R, TMEM121, NPAP1, SLCO1A2, CACFD1, DALRD3, CDKN2D, PPP1R7, PCDHA5, MIP, LAMTOR2, GABRG3, CNNM1, DSCC1, MRM3, INPP1, LPCAT4,
OXT, OR2F1, CINP, ESRRB, TSSK1B, LIMK2, CDC25A, SIRPB1, NDUFS7, ZNF335, AKAP6, PKMYT1, ADGRE3, CNGB3, DDX52, STX1A, HSPA1L, BRD3OS, PSG11, NR1I2, SUPT20H, EDAR, NOS1, TRAPPC3, ZNF480,
PACC1, BMP8A, PGAM1, TARBP2, GUK1, COX7A2, XKR8, RER1, SCN1B, PSME2, NTN1, NRP2, RRBP1, SOX14, AKAP3, PLA2G3, RNF8, LOC100128640, PKNOX1, DNAH7, IER3, SEMA4G, PDE3B, USP2, SPA17
